# CPC004 HCC515 6H-betamethasone 17,21-dipropionate-10.0

Organism: Homo sapiens
Source: Enrichr library LINCS L1000 Chem Pert
Set type: genes differentially expressed after treatment with a drug or compound
Resource: https://clue.io/

Up-regulated or higher (98):
ABCB9 HDGFL3 GHRHR APBA1 ADGRG1 DNAJC6 FHL1 ABCD3 CCNB2 C1QB CCDC25 CLSTN3 CD4 C11orf71 KLF3-AS1 TIPARP PRCP CACNG5 WIPF2 LAP3 ACO2 BTF3P11 ERG CACNG4 CCL19
CYP1A2 ZNF821 GYPA KDM6A RETREG2 EDA SMYD3 ELOC EPS15 CASP10 FBLN2 ATP5PF SOX11 CLCN3 APOBEC3A EHD2 COPZ2 EPS8L1 EIF3M GNAT1 IL1R2 AMDHD2 CYP51A1 PRAF2 NPHP4
ATF7IP AOX1 FGA HS3ST3A1 APOBEC3B PRDX1 ITGB4 ARID5B AP3S2 GORASP2 PLXNA1 CACNA1I LGI1 APOE SCYL3 C1QA TRIM13 BCAP29 ATXN10 CDC14A NTRK2 DMWD GLP2R IGHA1 CCDC59
DPH2 HBB PCM1 ARHGAP33 PRRC2A LIMCH1 GIT2 BTBD2 HGD ANXA7 CYTH1 BEX4 CACTIN FBXO21 ARFIP1 DNAJA2 PTGDR FRZB CYP2E1 FAH CFLAR AURKA NPAS2

Down-regulated or lower (75):
AKIRIN2-AS1 AKR1B1 AMACR API5 APMAP ARMC9 ATAD2 ATP2C1 ATP6V1C1 ATXN2L ATXN7L1 AURKA BHLHE40 BMP3 BTRC CALU CARMIL1 CCHCR1 CCL18 CD24 CDC14B CDH4 CDHR1 CLDN7 CLEC4M
CLN8 CPNE6 CTTN DKK3 DOCK5 DUSP7 ESR1 FDFT1 FZD2 GDPD5 GLRX GYG2 HFE HLA-DOA HLA-DRA INHBE IQCH ITGA2B KCNB2 KPNA6 LILRB3 LRP3 LSM14A MDN1 MECP2
MELK MSX1 MVB12B NR4A3 NRCAM PGGT1B PIGF PPID PRPF18 PTPN13 PYY QPCT RAC2 RECK RFC5 SEC63 SNHG20 SPAG7 SYK SZRD1 TCERG1 TFAP2A TMEM230 ULK2 XBP1
